Organism: Homo sapiens
Source: Harmonizome dataset Carcinogenome Chemical Perturbation Carcinogenicity Signatures
Set type: small molecule perturbation
Association: gene-small molecule perturbation associations by differential expression of gene following small molecule perturbation
Measurement: gene expression by L1000 assay

Increased expression (29):
ABCC5 STK10 NOTCH1 PPARG SFTPB COG4 PLP2 STIMATE RPS6KA1 CYCS GPER1 DCUN1D4 DRAP1 TGFBR2 CDC45 WDTC1 GRB10 TIAM1 SMARCD2 RFNG FKBP14 SMIM40 BAHD1 SIRT3 SSBP2
ATP7B ASXL2 SYCP2 USP12

Decreased expression (36):
- LDHD (lactate dehydrogenase D)
- MAPK13 (mitogen-activated protein kinase 13)
- SLC7A5 (solute carrier family 7 member 5)
- CNDP2 (carnosine dipeptidase 2)
- CDC20 (cell division cycle 20)
- ITGAE (integrin subunit alpha E)
- IARS2 (isoleucyl-tRNA synthetase 2, mitochondrial)
- CD320 (CD320 molecule)
- ADI1 (acireductone dioxygenase 1)
- TLR4 (toll like receptor 4)
- ZDHHC6 (zDHHC palmitoyltransferase 6)
- NCK1 (NCK adaptor protein 1)
- NR2F6 (nuclear receptor subfamily 2 group F member 6)
- HMGCS1 (3-hydroxy-3-methylglutaryl-CoA synthase 1)
- AURKB (aurora kinase B)
- ZNF586 (zinc finger protein 586)
- OXA1L (OXA1L mitochondrial inner membrane insertase)
- BIRC2 (baculoviral IAP repeat containing 2)
- WASHC4 (WASH complex subunit 4)
- ELP5 (elongator acetyltransferase complex subunit 5)
- GPBP1L1 (GC-rich promoter binding protein 1 like 1)
- TAX1BP3 (Tax1 binding protein 3)
- CYP26B1 (cytochrome P450 family 26 subfamily B member 1)
- SERPINB2 (serpin family B member 2)
- CDHR1 (cadherin related family member 1)
- TCEAL4 (transcription elongation factor A like 4)
- EIF5 (eukaryotic translation initiation factor 5)
- ECHDC1 (ethylmalonyl-CoA decarboxylase 1)
- RAB25 (RAB25, member RAS oncogene family)
- SLURP1 (secreted LY6/PLAUR domain containing 1)
- PLAAT3 (phospholipase A and acyltransferase 3)
- GULP1 (GULP PTB domain containing engulfment adaptor 1)
- IGFBP6 (insulin like growth factor binding protein 6)
- RGS2 (regulator of G protein signaling 2)
- DUSP11 (dual specificity phosphatase 11)
- PGM1 (phosphoglucomutase 1)

Gene set: CRCGN014_HEPG2_3H:D22
thioacetamide 40.4 um perturbation at 3 h in HEPG2 (Carcinogenome)
